# CPC018 HT29 6H-bufalin-10.0

Organism: Homo sapiens
Source: Enrichr library LINCS L1000 Chem Pert
Set type: genes differentially expressed after treatment with a drug or compound
Resource: https://clue.io/

Up-regulated or higher (181):
REEP5, PRKAG2, CNIH3, JPT2, FBXW10B, SLC37A4, CLU, ST6GAL1, STUM, EDEM3, KCNK1, GLP2R, RBM6, VWA7, CBLB, EPPK1, C1QB, HLF, FOXF1, PGRMC1, MAP3K7, APOO, COPZ2, BAHCC1, AOC4P,
CAPN10, ATP6V1C1, ARHGAP33, PWP1, APOE, LAP3, FRY, ARHGAP28, RAD50, ATP2B1, TACR1, C11orf71, CRISP1, DGCR11, LIMS1, AP2S1, ANGPTL2, GABRA3, CORO1B, REG1CP, UBQLN2, ATP11A, BCLAF1, CCR9, CACNA1I,
ESR1, AQP1, CALY, HEMK1, AKR1B1, ACAN, NRF1, ELAC2, PAIP1, FAM149B1, CDC40, HNF4G, SPEN, IVNS1ABP, HOMER2, MATR3, CETN1, NAXD, CLDN7, AASS, CA4, TAF1A, CCL25, EPS8L1, MYOZ2,
BMP3, CEP76, HAVCR1, AMDHD2, NOS3, CACYBP, ANXA4, NALF1, HDAC6, GJD2, GGA2, CA12, CBFA2T2, ATP5F1D, CYP3A7, EN1, CARMIL1, FDFT1, CDKN2A, GULP1, NOTCH1, DPYSL3, GPR107, HNRNPAB, NPR2,
ARHGAP35, CYTH1, CACNG4, BIN1, PPIL2, NABP1, KANSL2, DLX2, CDK13, MPIG6B, DPM2, ITGA4, ELAVL1, APEH, IL13RA1, HTR5A, DUSP5, AK2, GNA11, CHD8, AURKA, CD44, DCN, CA14, ACAP1,
TBC1D1, DYRK2, EP400, CTBP1, KCTD5, CEP72, KIF2C, SPAG7, ZNF148, BAP1, CDK12, PRCP, FAM153A, KIF5C, DDX28, GTSE1, ASIC2, COL1A1, PTPRF, ACTG1, IL4R, C1QA, ZNF91, CEP85, CACNA1D,
HOXA1, PSMA2, NUSAP1, PKP3, CA5BP1, PHKG2, CXCL13, HCFC2, AIMP2, DKK3, BAZ2A, ACSBG1, LOC644450, DSG2, CEP131, ADAMTS7, BATF, DDX4, FGF5, CHI3L1, DTNA, CACNG5, RAC2, ARRB2, MIA2,
ADGRA3, SH3BP5, UTP14A, FAM234B, LSM14A, CCND2

Down-regulated or lower (87):
- COL4A1 (collagen type IV alpha 1 chain)
- AMACR (alpha-methylacyl-CoA racemase)
- CENPC (centromere protein C)
- IGFBP3 (insulin like growth factor binding protein 3)
- MNAT1 (MNAT1 component of CDK activating kinase)
- CCL22 (C-C motif chemokine ligand 22)
- DAXX (death domain associated protein)
- ASB4 (ankyrin repeat and SOCS box containing 4)
- ANKRD2 (ankyrin repeat domain 2)
- CBLL1 (Cbl proto-oncogene like 1)
- JHY (junctional cadherin complex regulator)
- EML3 (EMAP like 3)
- AKR1C1 (aldo-keto reductase family 1 member C1)
- ELK4 (ETS transcription factor ELK4)
- CYP2E1 (cytochrome P450 family 2 subfamily E member 1)
- CSF2RA (colony stimulating factor 2 receptor subunit alpha)
- AP3S2 (adaptor related protein complex 3 subunit sigma 2)
- H2BC8 (H2B clustered histone 8)
- PRB1 (proline rich protein BstNI subfamily 1)
- PRPH (peripherin)
- COX11 (cytochrome c oxidase copper chaperone COX11)
- FZD9 (frizzled class receptor 9)
- AGGF1 (angiogenic factor with G-patch and FHA domains 1)
- DMAC2 (distal membrane arm assembly component 2)
- DNAJC4 (DnaJ heat shock protein family (Hsp40) member C4)
- SKIC2 (SKI2 subunit of superkiller complex)
- FGF14 (fibroblast growth factor 14)
- JMJD6 (jumonji domain containing 6, arginine demethylase and lysine hydroxylase)
- SHB (SH2 domain containing adaptor protein B)
- SLC25A13 (solute carrier family 25 member 13)
- STAT5B (signal transducer and activator of transcription 5B)
- FHL1 (four and a half LIM domains 1)
- ZNHIT6 (zinc finger HIT-type containing 6)
- JMJD7 (jumonji domain containing 7)
- CRYZ (crystallin zeta)
- PAK6 (p21 (RAC1) activated kinase 6)
- CTTN (cortactin)
- GNB1 (G protein subunit beta 1)
- CCT8L2 (chaperonin containing TCP1 subunit 8 like 2)
- ADK (adenosine kinase)
- HAND2 (heart and neural crest derivatives expressed 2)
- COPB2 (coat protein complex I subunit beta 2)
- ETF1 (eukaryotic translation termination factor 1)
- PCLAF (PCNA clamp associated factor)
- GNPAT (glyceronephosphate O-acyltransferase)
- RASA1 (RAS p21 protein activator 1)
- DKC1 (dyskerin pseudouridine synthase 1)
- GFPT1 (glutamine--fructose-6-phosphate transaminase 1)
- CCZ1 (CCZ1 vacuolar protein trafficking and biogenesis associated)
- BMAL1 (basic helix-loop-helix ARNT like 1)
- CEP97 (centrosomal protein 97)
- CD3E (CD3 epsilon subunit of T-cell receptor complex)
- HRH1 (histamine receptor H1)
- CHST3 (carbohydrate sulfotransferase 3)
- ELAVL1 (ELAV like RNA binding protein 1)
- BTF3P11 (basic transcription factor 3 pseudogene 11)
- MELK (maternal embryonic leucine zipper kinase)
- ICAM3 (intercellular adhesion molecule 3)
- DCAF7 (DDB1 and CUL4 associated factor 7)
- HSPH1 (heat shock protein family H (Hsp110) member 1)
- CDC45 (cell division cycle 45)
- EGFR (epidermal growth factor receptor)
- DNAI1 (dynein axonemal intermediate chain 1)
- FOXO4 (forkhead box O4)
- GABPB1-IT1 (GABPB1 intronic transcript)
- CRYBB1 (crystallin beta B1)
- CCDC25 (coiled-coil domain containing 25)
- IL6 (interleukin 6)
- NT5DC2 (5'-nucleotidase domain containing 2)
- ZNHIT2 (zinc finger HIT-type containing 2)
- FAM174B (family with sequence similarity 174 member B)
- ANK1 (ankyrin 1)
- NHLRC2 (NHL repeat containing 2)
- TIAM1 (TIAM Rac1 associated GEF 1)
- TEAD3 (TEA domain transcription factor 3)
- TOX4 (TOX high mobility group box family member 4)
- CASP3 (caspase 3)
- OXCT1 (3-oxoacid CoA-transferase 1)
- BCAT2 (branched chain amino acid transaminase 2)
- CRY2 (cryptochrome circadian regulator 2)
- COG7 (component of oligomeric golgi complex 7)
- ANAPC13 (anaphase promoting complex subunit 13)
- PLCB3 (phospholipase C beta 3)
- TRPM3 (transient receptor potential cation channel subfamily M member 3)
- DSP (desmoplakin)
- HFE (homeostatic iron regulator)
- PIK3R4 (phosphoinositide-3-kinase regulatory subunit 4)
